Organism: Homo sapiens
Source: Enrichr library LINCS L1000 Chem Pert
Set type: genes differentially expressed after treatment with a drug or compound
Resource: https://clue.io/

Up-regulated or higher (109):
- GOLGA2 (golgin A2)
- UBR7 (ubiquitin protein ligase E3 component n-recognin 7)
- POLR2I (RNA polymerase II subunit I)
- CLCN7 (Cl-/H+ antiporter 7)
- NOTCH1 (notch receptor 1)
- PRPSAP2 (phosphoribosyl pyrophosphate synthetase associated protein 2)
- TANC2 (tetratricopeptide repeat, ankyrin repeat and coiled-coil containing 2)
- CA12 (carbonic anhydrase 12)
- RTN3 (reticulon 3)
- PRAF2 (PRA1 domain family member 2)
- ARID4B (AT-rich interaction domain 4B)
- LOC440434
- IL13RA1 (interleukin 13 receptor subunit alpha 1)
- HHLA1 (HHLA1 neighbor of OC90)
- FERMT2 (FERM domain containing kindlin 2)
- BUB1 (BUB1 mitotic checkpoint serine/threonine kinase)
- IFI44 (interferon induced protein 44)
- HCCS (holocytochrome c synthase)
- KBTBD11 (kelch repeat and BTB domain containing 11)
- SRCAP (Snf2 related CREBBP activator protein)
- AKAP13 (A-kinase anchoring protein 13)
- MLEC (malectin)
- GATA2 (GATA binding protein 2)
- KLHDC8A (kelch domain containing 8A)
- MAP2K2 (mitogen-activated protein kinase kinase 2)
- CFAP45 (cilia and flagella associated protein 45)
- HTR5A (5-hydroxytryptamine receptor 5A)
- HUS1 (HUS1 checkpoint clamp component)
- CSK (C-terminal Src kinase)
- DSG2 (desmoglein 2)
- EMG1 (EMG1 N1-specific pseudouridine methyltransferase)
- FRMPD1 (FERM and PDZ domain containing 1)
- APOC1 (apolipoprotein C1)
- PLIN3 (perilipin 3)
- IL16 (interleukin 16)
- NCR3 (natural cytotoxicity triggering receptor 3)
- DBI (diazepam binding inhibitor, acyl-CoA binding protein)
- ANP32A (acidic nuclear phosphoprotein 32 family member A)
- PGM5 (phosphoglucomutase 5)
- PDLIM4 (PDZ and LIM domain 4)
- KRT19P2 (keratin 19 pseudogene 2)
- ARF6 (ARF GTPase 6)
- HILPDA (hypoxia inducible lipid droplet associated)
- FBXL14 (F-box and leucine rich repeat protein 14)
- ADRA1A (adrenoceptor alpha 1A)
- CLDN18 (claudin 18)
- APMAP (adipocyte plasma membrane associated protein)
- NEU2 (neuraminidase 2)
- CACYBP (calcyclin binding protein)
- CLTA (clathrin light chain A)
- FAM131B (family with sequence similarity 131 member B)
- EPHA3 (EPH receptor A3)
- FN1 (fibronectin 1)
- LMO4 (LIM domain only 4)
- KRT4 (keratin 4)
- CD63 (CD63 molecule)
- TCEAL4 (transcription elongation factor A like 4)
- DTL (denticleless E3 ubiquitin protein ligase adapter)
- GZMK (granzyme K)
- MEIS3P1 (Meis homeobox 3 pseudogene 1)
- EXT1 (exostosin glycosyltransferase 1)
- MYOZ1 (myozenin 1)
- ZNF10 (zinc finger protein 10)
- LRPAP1 (LDL receptor related protein associated protein 1)
- INF2 (inverted formin 2)
- CDK2 (cyclin dependent kinase 2)
- CLN8 (CLN8 transmembrane ER and ERGIC protein)
- DUSP6 (dual specificity phosphatase 6)
- COPZ1 (coat protein complex I subunit zeta 1)
- DNAJC9 (DnaJ heat shock protein family (Hsp40) member C9)
- CYP2E1 (cytochrome P450 family 2 subfamily E member 1)
- CCL17 (C-C motif chemokine ligand 17)
- CBLL1 (Cbl proto-oncogene like 1)
- BTRC (beta-transducin repeat containing E3 ubiquitin protein ligase)
- NBR1 (NBR1 autophagy cargo receptor)
- CDK2AP1 (cyclin dependent kinase 2 associated protein 1)
- ABL1 (ABL proto-oncogene 1, non-receptor tyrosine kinase)
- HSPA1L (heat shock protein family A (Hsp70) member 1 like)
- ACAA2 (acetyl-CoA acyltransferase 2)
- ABHD6 (abhydrolase domain containing 6, acylglycerol lipase)
- HSPG2 (heparan sulfate proteoglycan 2)
- IGF1R (insulin like growth factor 1 receptor)
- CHRDL1 (chordin like 1)
- FBXO24 (F-box protein 24)
- INTS9 (integrator complex subunit 9)
- JMJD7 (jumonji domain containing 7)
- ATF2 (activating transcription factor 2)
- CREBBP (CREB binding lysine acetyltransferase)
- NCR1 (natural cytotoxicity triggering receptor 1)
- KDM5B (lysine demethylase 5B)
- PREPL (prolyl endopeptidase like)
- MTMR7 (myotubularin related protein 7)
- MT1G (metallothionein 1G)
- TALDO1 (transaldolase 1)
- CTSE (cathepsin E)
- NAXD (NAD(P)HX dehydratase)
- DCAF6 (DDB1 and CUL4 associated factor 6)
- ALDH7A1 (aldehyde dehydrogenase 7 family member A1)
- CIZ1 (CDKN1A interacting zinc finger protein 1)
- CDS2 (CDP-diacylglycerol synthase 2)
- APEH (acylaminoacyl-peptide hydrolase)
- CD4 (CD4 molecule)
- ATXN2L (ataxin 2 like)
- ALG12 (ALG12 alpha-1,6-mannosyltransferase)
- AGL (amylo-alpha-1,6-glucosidase and 4-alpha-glucanotransferase)
- BTF3P11 (basic transcription factor 3 pseudogene 11)
- ADAP1 (ArfGAP with dual PH domains 1)
- CCL2 (C-C motif chemokine ligand 2)
- PRPF4 (pre-mRNA splicing tri-snRNP complex factor PRPF4)

Down-regulated or lower (40):
DAXX, CPS1, NOP14-AS1, IL12A, CDK16, ZSCAN2, CEP85, SPEN, GABRR2, CDC45, EPHX2, ELK4, GATA3, GM2A, ARID1A, CACNA1I, AGK, REX1BD, TBPL1, ATP2A3, ARHGAP15, CHD7, HCG4B, HOXB8, ZSCAN18,
DSP, CCL19, ADCK2, ABHD6, ABCB9, TBC1D9, DKK3, GABRA4, PTPRF, BMP2K, APOE, GDI2, CEACAM21, EIF4EBP1, SLC35F2

Gene set: CPC016 A549 24H-chlorprothixene hydrochloride-10.0
